Gene list: CPC015 MCF7 6H-lidocaine hydrochloride-10.0
Species: Homo sapiens
Database: Enrichr library LINCS L1000 Chem Pert
Set type: genes differentially expressed after treatment with a drug or compound
Resource: https://clue.io/

Up-regulated or higher (15):
BRD3OS, CCL5, DTX2, HUS1, IFI44L, ITCH, ITPR1, KLHL26, KRIT1, LMF2, PPIA, PPP1R14B, SMARCD2, ZNF821, ZXDB

Down-regulated or lower (17):
- SEC22B (SEC22 homolog B, vesicle trafficking protein)
- CEP97 (centrosomal protein 97)
- CEP85 (centrosomal protein 85)
- DICER1 (dicer 1, ribonuclease III)
- ATP2B4 (ATPase plasma membrane Ca2+ transporting 4)
- CIB2 (calcium and integrin binding family member 2)
- ASB4 (ankyrin repeat and SOCS box containing 4)
- BRCA2 (BRCA2 DNA repair associated)
- GATA3 (GATA binding protein 3)
- NRF1 (nuclear respiratory factor 1)
- ADRB3 (adrenoceptor beta 3)
- CBLB (Cbl proto-oncogene B)
- ARRB2 (arrestin beta 2)
- CMAS (cytidine monophosphate N-acetylneuraminic acid synthetase)
- ARFRP1 (ARF related protein 1)
- CENPS (centromere protein S)
- ASGR2 (asialoglycoprotein receptor 2)
